Set: CPC014 PHH 24H-l-6307-10.0
Species: Homo sapiens
Database: Enrichr library LINCS L1000 Chem Pert
Set type: genes differentially expressed after treatment with a drug or compound
Resource: https://clue.io/

Up-regulated or higher (77):
IDH2, LAGE3, ARHGAP33, KHDRBS3, POU3F2, OPRPN, ITGB5, NPR2, IPO9, SNX11, ADCY2, ATP6V0A2, COPZ1, CCKAR, KRT16, LMX1B, CYFIP1, ACKR4, KAT7, CCDC30, HIC2, CYP3A7, ADRB3, ARHGAP19, TIMM8A,
ZNF629, NQO2, TP53BP1, ARHGAP28, CLEC4A, COCH, DCAF8, NPY4R, ARL2BP, LPGAT1, IDH1, ATP11B, ZZEF1, ITGBL1, ATP2A3, PIGH, TCOF1, CLOCK, NUP188, FRZB, HNRNPDL, TNFRSF11B, MRPL24, FAM53B, HIF1A,
PATJ, ZSCAN12, ZRSR2, ADCK2, KAT8, HES1, NFATC3, MYO9B, BNIP3, BTK, ASAP3, KEAP1, TCF20, PRY, MAU2, ARSD, PLEKHH3, RFNG, IL1R1, HTR3A, TMEM94, ZPBP, ZYX, ATG4A, CYP2R1,
NPAS1, PPP1R7

Down-regulated or lower (89):
- ABHD2 (abhydrolase domain containing 2, acylglycerol lipase)
- ADAM3A (ADAM metallopeptidase domain 3A (pseudogene))
- ADD3 (adducin 3)
- ADM (adrenomedullin)
- ADRA1A (adrenoceptor alpha 1A)
- AHNAK (AHNAK nucleoprotein)
- ALDH18A1 (aldehyde dehydrogenase 18 family member A1)
- ANGEL2 (angel homolog 2)
- APEH (acylaminoacyl-peptide hydrolase)
- AQP1 (aquaporin 1 (Colton blood group))
- ARG2 (arginase 2)
- ARNT2 (aryl hydrocarbon receptor nuclear translocator 2)
- ASGR2 (asialoglycoprotein receptor 2)
- ATP6V1E1 (ATPase H+ transporting V1 subunit E1)
- ATXN10 (ataxin 10)
- BAX (BCL2 associated X, apoptosis regulator)
- BBS4 (Bardet-Biedl syndrome 4)
- BICD2 (BICD cargo adaptor 2)
- BID (BH3 interacting domain death agonist)
- BMAL1 (basic helix-loop-helix ARNT like 1)
- BNC2 (basonuclin zinc finger protein 2)
- BTG3 (BTG anti-proliferation factor 3)
- BUB1 (BUB1 mitotic checkpoint serine/threonine kinase)
- C6orf62 (chromosome 6 open reading frame 62)
- CALM1 (calmodulin 1)
- CCHCR1 (coiled-coil alpha-helical rod protein 1)
- CCL18 (C-C motif chemokine ligand 18)
- CD81 (CD81 molecule)
- CDC14B (cell division cycle 14B)
- CDK1 (cyclin dependent kinase 1)
- CDKN1A (cyclin dependent kinase inhibitor 1A)
- CDSN (corneodesmosin)
- CEP170 (centrosomal protein 170)
- CFLAR (CASP8 and FADD like apoptosis regulator)
- CHD8 (chromodomain helicase DNA binding protein 8)
- CHRNA3 (cholinergic receptor nicotinic alpha 3 subunit)
- CKLF (chemokine like factor)
- CLN3 (CLN3 lysosomal/endosomal transmembrane protein, battenin)
- COASY (Coenzyme A synthase)
- COPZ2 (coat protein complex I subunit zeta 2)
- CRB1 (crumbs cell polarity complex component 1)
- DDX19A (DEAD-box helicase 19A)
- DNAJC9 (DnaJ heat shock protein family (Hsp40) member C9)
- DNASE2 (deoxyribonuclease 2, lysosomal)
- DSG2 (desmoglein 2)
- DTNB (dystrobrevin beta)
- DYRK1B (dual specificity tyrosine phosphorylation regulated kinase 1B)
- EDN1 (endothelin 1)
- EMX1 (empty spiracles homeobox 1)
- ENPP1 (ectonucleotide pyrophosphatase/phosphodiesterase 1)
- EP300 (EP300 lysine acetyltransferase)
- EXT2 (exostosin glycosyltransferase 2)
- FAM120A (family with sequence similarity 120 member A)
- FUBP1 (far upstream element binding protein 1)
- GJA4 (gap junction protein alpha 4)
- GLOD4 (glyoxalase domain containing 4)
- GM2A (ganglioside GM2 activator)
- GRN (granulin precursor)
- GUCY1B1 (guanylate cyclase 1 soluble subunit beta 1)
- HFE (homeostatic iron regulator)
- HLF (HLF transcription factor, PAR bZIP family member)
- HLTF (helicase like transcription factor)
- HOXA5 (homeobox A5)
- IFNA2 (interferon alpha 2)
- IGFBP1 (insulin like growth factor binding protein 1)
- IKBKB (inhibitor of nuclear factor kappa B kinase subunit beta)
- ITPR2 (inositol 1,4,5-trisphosphate receptor type 2)
- KDR (kinase insert domain receptor)
- KNL1 (kinetochore scaffold 1)
- KYAT3 (kynurenine aminotransferase 3)
- LAIR1 (leukocyte associated immunoglobulin like receptor 1)
- LAMB4 (laminin subunit beta 4)
- MAB21L2 (mab-21 like 2)
- MAP2K5 (mitogen-activated protein kinase kinase 5)
- NT5DC2 (5'-nucleotidase domain containing 2)
- PHKB (phosphorylase kinase regulatory subunit beta)
- PIN1 (peptidylprolyl cis/trans isomerase, NIMA-interacting 1)
- PLS1 (plastin 1)
- PTK2B (protein tyrosine kinase 2 beta)
- RABEPK (Rab9 effector protein with kelch motifs)
- RAI14 (retinoic acid induced 14)
- RRN3 (RNA polymerase I transcription factor RRN3)
- SOCS2 (suppressor of cytokine signaling 2)
- TGFB1 (transforming growth factor beta 1)
- TMEM230 (transmembrane protein 230)
- TUBB6 (tubulin beta 6 class V)
- YJU2 (YJU2 splicing factor homolog)
- ZDHHC6 (zDHHC palmitoyltransferase 6)
- ZSCAN32 (zinc finger and SCAN domain containing 32)
